Set: Ehmt2 G9A Placental Notch GSE97579 1
Species: Mus musculus
Database: Enrichr library RNAseq Automatic GEO Signatures Mouse
Study: GSE97579
Set type: genes differentially expressed between conditions of a GEO RNA-seq study

Up-regulated or higher (250):
5730409E04Rik, Aard, Actg-ps1, Adh6b, Adissp, Adnp, Adora2b, Adss1, Afmid, Akr1c13, Aldh1a1, Angpt4, Ank1, Apba1, Apln, Apol11b, Arhgap25, Arhgap6, Arhgap8, Atp10d, Atp1b2, Atp6v0c, Atp6v0c-ps2, B930094E09Rik, Baiap2l2,
Barx2, Bcl6b, Bend4, Blcap, Blvrb, Btg3, C5ar1, Ca8, Cacna1d, Capn12, Ccdc166, Ccdc92b, Ccnd1, Cd5l, Cd72, Cda, Cdk2ap1rt, Cdk2ap2, Ciart, Cimip3, Cox18, Cox6a1, Cpa1, Cplx1, Cracd,
Csnk2a1-ps3, Cyp1a1, Cyp4b1, Dagla, Det1, Dhx35, Disp2, Dmac1, Dnah8, Dok2, Dusp28, Eda, Enho, Epb42, Epha3, F2rl3, Fam151a, Fam174b, Fam241a, Fam241b, Fbl-ps2, Fbxo2, Fcho1, Fcna, Fermt3,
Fjx1, Frmd5, Frzb, Gbp4, Gbp8, Gdf9, Gfi1b, Gm10076, Gm10420, Gm10476, Gm11687, Gm13889, Gm14150, Gm14760, Gm16470, Gm20458, Gm20518, Gm20521, Gm20662, GM20671, Gm21988, Gm2445, Gm3055, Gm37009, Gm42420,
Gm43302, Gm45140, Gm5786, Gm6576, Gm6728, Gm7331, Gm7332, Gm7367, Gm7993, Gm8254, GM9817, Gpi-ps, Gpr4, Gpx2, H2-DMb1, H2-T27, H2ac18, H2bc6, Hagh, Helb, Hemgn, Herpud1, Higd2a, Hmbs, Hspb2,
Ifitm1, Il10ra, Irag1, Isl2, Isoc2a, Itih6, Kel, Klf1, Klf11, Lat, Lmo2, Lrp11, Lrrc27, Lrrc38, Ltc4s, Lyve1, Mad2l1bp, Marco, Mettl24, Mroh8, Mrpl2, Mrpl34, Myl7, Ncbp2as2, Ndufa8,
Nfe2, Nmnat3, Nog, Nr4a1, Nrros, Nt5m, Ntng2, Obscn, Osr2, P2rx1, Pabpc1l, Pafah1b3, Parvg, Pcp4l1, Pcyt1b, Pex39, Phpt1, Plch2, Plcxd1, Plin4, Plxnc1, Polr2c, Prkn, Prr13, Prss57,
Pwwp4c, Rab19, Rab3a, Rab40b, Ramp2, Rassf10, Rcn1, Rhag, Rhd, Rhox4c, Cck, Rnf166, Rnh1, RP23-179K7.3, RP23-220F20.2, RP23-328F3.4, Rph3al, Rpl36-ps12, Rpp25l, Rps13, Rps19-ps6, Rps2, Rps27rt, Rras, Rundc3a,
Ryr1, Samd11, Sash3, Scn3b, Sco2, Sele, Selenom, Septin11, Slc14a1, Slc25a47, Slc29a1, Slc38a5, Slc5a5, Slco1a6, Snrpc, Sox3, Sox7, Sprn, Sptb, Sspo, Ssu2, Stc2, Swsap1, Sys1, Syt15,
Syt7, Tal1, Timm13, Tmem160, Tmem179, Tmem203, Tmsb10b, Tnfrsf12a, Tnnt3, Tomm6, Trex1, Trmt1, Trmt112, Trpm2, Tspan32, Tssk6, Tubb1, Ubb-ps, Unkl, Vcam1, Vcf1, Vwa7, Ypel4, Zfp109, Znhit1

Down-regulated or lower (250):
4833420G17Rik, 4930518I15Rik, Abcc2, Abhd14b, AC132444.6, AC182748.3, AC244694.1, Acad12, Acox2, Actr3-ps, Afm, Afp, Alas2, Alb, Aldob, Alms1, Ano9, Apoc1, Apom, Aqp11, Asb5, Aspa, Awat1, C1qtnf9, C3ar1,
C4b, C77370, Ca13, Carnmt1, Ccdc181, Ccl28, Cd300lg, Cdhr1, Cdkl5, Cep152, Cfap100, Cfi, Chil3, Chrnb2, Ckmt1, Clca1, Clec2h, Clrn3, Cntnap1, Cutal, Cx3cr1, Cyp21a1, Cysltr1, Depdc7, Dnah11,
Dnai1, Dnai4, Dnajc2, Dqx1, Dtd1, Ephx2, Eps8l3, Esyt3, F13a1, Fanci, Fgb, Fgf1, Fgg, Fhl4, Fmo4, Gap43, Gas2, Gc, Gbe1, Gbp6, Gimap5, Gins1, Gli3, Gm10232, Gm10243,
Gm11346, Gm12892, Gm13136, Gm14387, Gm14412, Gm14434, Gm14584, Gm15267, Gm15387, Gm15515, Gm16574, Gm20541, Gm20547, Gm21769, Gm2237, Gm26920, Gm28437, Gm28438, Gm28661, Gm3002, Gm3248, Gm3654, Gm3755, Gm4987, Gm5641,
Gm8297, Gm9892, Grhl3, Gria3, Gvin4, H2-Q10, H2-T10, H2-T13, Hamp, Hbb-bs, Hbb-bt, Hey2, Hfe, Hgd, Hmgcs1, Hmgn2-ps, Hoxa3, Hpx, Hykk, Ifi205, Igsf5, Iigp1c, Iqcc, Itgax, Itpr2,
Kcnj2, Kcnmb1, Khdc1a, Kif27, Kng1, Kng2, Krt20, Kyat3, Lcat, Lgals2, Lrrn3, Lypd1, Mageb16-ps2, Magel2, Maob, Mcoln2, Meox2, Mfsd6, Mgam, Mlxipl, Mr1, Mrc1, Ms4a6b, Msantd1, Mtrnr2l7,
Mttp, Muc6, Myo1f, Nat8f4, Ndufa12-ps, Nlrp5-ps, Nr5a2, Oas3, Pbld2, Pcdh17, Pcdhga3, Pcdhga4, Pcgf6, Pcsk9, Phf20-ps, Pla2g4b, Postn, Ppp1r16b, Ppp1r36dn, Prg4, Prickle2, Proz, Ptges3-ps, Rad51b, Rad51c,
Rdh9, Rdm1, Rhoh, Rhox4a, Rimbp2, Rassf4, Rnf17, RP23-74O12.6, RP24-77E13.10, Rpl35a-ps2, Rpl35a-ps3, Rpl35a-ps4, Rpl35a-ps6, Rpl5-ps2, Rps12-ps10, Rps13-ps1, Rps23rg1, Rps27a-ps3, Serpina1a, Setbp1, Sfxn2, Shtn1, Slc22a2, Slc23a1, Slc23a3,
Slc23a4, Slc37a2, Slc37a4, Slc60a2c, Slfn1, Smarca5-ps, Snai2, Snca, Sohlh2, Sox11, Sox6, Spats2l, Spink1, Spp2, St8sia1, Stk33, Stoml3, Strbp, Styk1, Sytl3, Tcaf2, Tex9, Tfec, Thap6, Thrb,
Timd2, Tm9sf5, Tmem253, Tmem254, Tmem91, Tnfrsf11a, Tpt1-ps5, Tssk4, Ttc23, Ttll10, Ttr, Tyw3, Vwa3a, Wdr5b, Xpnpep2, Xrn2, Zfp1002, Zfp113, Zfp429, Zfp493, Zfp607b, Zfp772, Zfp791, Zfp951, Znhit6
